Organism: Homo sapiens
Source: KnockTF
Method: differential expression after knockdown or knockout of a transcription factor or cofactor; direction is not given

Most changed genes, in the source's order (500):
SAMHD1, S100A16, PTPRM, ADAMTS9, TASL, OTUD1, JCHAIN, DDIT3, CD180, PLD4, SNORD25, ICAM3, GZMK, PLCH1, CLEC14A, FCRLA, RAB31, PDGFRA, CD22, BST2, RGS16, LY86, DNTT, XAF1, PLEKHM3,
MIB1, TGFBR2, SPINT2, DDX19B, LPXN, NPC1, CAPG, APOL1, CROT, ZNF808, PMAIP1, AASS, SMAD2, FRRS1, AKAP9, SCARNA17, LPAR6, CPM, ZAP70, STXBP1, FCGR2A, TSC22D3, CD96, CHRNA1, JARID2,
PLEKHA2, HLA-DQA1, SYPL1, TTN, TP53INP1, BCL2, RGMB, CD79A, CDKN1A, SIT1, CYFIP1, ADGRA3, FKBP15, PRKCH, MYO5C, PRKACB, HBEGF, GBE1, SPP1, RETREG1, SYAP1, RALBP1, LNX1, SEPTIN11, ITGB7,
GDF15, HLA-DMB, RHOBTB3, FAM131C, KDM5B, CLEC2D, GLDC, ST8SIA4, ASS1, CENPM, PTGR3, C18orf54, ARRDC3, GPR146, LRRC28, SUZ12, CHN1, TMEM156, H2AC4, ROCK1, TYW1, LILRB4, LRRC14B, SLC7A11, LTN1,
SH2D3C, BCL6, MYEF2, SNORD50A, NDC80, KCNRG, AGAP1, CHAC1, STAT5A, NBPF22P, ARL2, CHMP1B, MTSS2, ANKRD10, GLCCI1, SET, ATP10D, ACAA2, GYPE, DMXL2, RTTN, GNG7, RCAN1, MEX3C, PFKP,
ERG, ANKRD30B, H3C12, HCST, PIK3C3, DDIT4L, ENO2, CEP192, LSM7, NAA15, ZNF865, EFNB2, HLA-DPA1, GPR18, TNFSF4, RMC1, ACSL1, TCF4, EIF6, GPR176, TBCK, SLC7A7, TMTC4, SOCS2, CHRNB1,
COMMD9, FGF9, FXN, SLC39A14, CNDP2, ARID5B, MSR1, GAB2, CACNB2, UGT3A2, ACTA2, ZNF24, STRADB, CPS1, KDSR, PTGER4, SPRY2, RNASE6, ACOT9, ADA, LMAN1, ANKRD50, IFI44, GLIPR2, SNX13,
GADD45A, GZMA, AMOT, GNAI1, AGPAT5, STC2, EEF1AKMT2, PXDN, KRABD5, FAM107B, PTPRK, KCTD3, ZNF608, WDR7, HLA-DRA, GPR174, SLFN5, CD82, SESN2, MLLT11, SCARNA9, CIT, CTSO, ESAM, PAFAH2,
MAML2, RAC2, ASAP1, GABARAP, SLC2A3, ADGRE5, ADNP2, PIK3CG, SLC39A10, FECH, TIPIN, RNMT, PSD4, RASA2, CD74, SLC39A6, NDFIP1, MX2, ARK2N, MR1, CCDC90B, FNBP1L, SIAE, NAPG, HIVEP2,
CD52, PGBD5, AFF3, TIMP2, FBXO30, ZDHHC24, CNPY3, PPP4R1, CBR4, RAC1, DUSP16, METTL4, L3MBTL3, IFT81, TM7SF3, SNORD15B, SEPTIN2, HSD17B11, SNORD41, NECAP2, PIK3C2B, SNX8, ATP8A1, SESTD1, NKAIN4,
CCNG1, IDH1, OAT, RCBTB1, ADAMTS3, ACADVL, OSBPL1A, PIAS2, CSTB, MTM1, SS18, CD300LF, AHSA2P, ATP5F1A, STK32B, RPIA, BHLHE40, TRIM13, TNFRSF10D, LZTFL1, SPTAN1, SGCB, UPF2, NXN, XPNPEP3,
GCC2, ELAC1, TMEM65, RNF213, MRPL24, DRAM1, MCM6, CYTIP, RPP40, SECISBP2L, THOC1, SMAD4, TMEM109, CSK, CWC15, IMPA2, LY6E, CD38, H4C2, COMMD7, TCEAL4, CHD7, TLR10, ISOC2, RASSF2,
SNORD68, ELP2, TWSG1, LRIG1, RGS8, FAM162A, NFKBIA, ABCG2, DHRS7, ID4, GBP4, VAV1, IFT122, OR7E37P, MAN1A1, NBR1, ATF1, PEX19, FER, UQCRH, H4C1, ROCK1P1, ZMAT3, C1D, SMCHD1,
TAFA5, ACBD6, EVI2B, SRI, H2AC15, SOX4, ELMO1, ATP2C1, ADAM17, FLNA, MKI67, FAS, IKZF3, MBD4, MAP1A, DZIP3, ADRB3, DPF1, FLNB, SCP2, RASA3, FCF1, UTRN, ELK3, CCDC14,
INO80C, BBX, ICAM1, BMPR2, KLF7, H4C5, KRT18, LRBA, DYNC1H1, TYMS, LYN, SNORA8, AFG3L2, TRPV2, SBDS, MARVELD1, MACC1, STT3B, ME2, GALNT7, NOTCH2, MRAP2, C5orf15, CCNJ, RAG1,
MDM2, PSMG2, H4C3, NOP10, MYH10, RGS10, EIF3F, MTMR12, MGAT4A, ARL2BP, SNX25, GFPT1, SNORA24, EIF3C, LGR6, TOP2B, GOLIM4, ATP8B2, RAB3IP, SLC9A9, GK3, CSRNP2, GRAMD4, PPP1CA, CEP70,
CD320, RNFT1, ELOVL5, SLC4A7, ATF3, RPS24, SUMO1, CERCAM, CHI3L2, RPPH1, SCARNA10, TPRX1, FOXN3, SCARNA7, FARP2, MRPL21, STAG3L4, PLS1, CD300E, VPS4B, GCN1, FPGT-TNNI3K, SNORD104, AFDN, TK2,
SACS, IFRD1, CFAP418, MRPS28, RALGAPA2, ABCA1, SNORD26, FZD6, UBE2J1, GALNT6, STX16, CCS, ATF5, HMGCL, LAMC1, KIFC2, SURF2, TSPAN33, CTNS, RALB, TMC8, LHFPL6, LNPEP, KCTD9, CIAO2A,
DYM, AIG1, ARHGAP4, DDHD2, HDIP1, POLR2I, REV3L, GOLGB1, CA2, DHFR, PRKAG1, PELI2, ZSCAN30, RELCH, PIK3R3, KLF13, ORM1, BTG2, SCARB1, MEIS3, MPP7, RPRD1A, RPP21, POLD2, CLDND1,
POLI, ZNF207, LOC100134368, CD55, NT5C2, ASCC1, TFB2M, AKAP12, NUBP1, LPIN1, LOC100133315, ZNF280B, SNORD27, UNC13B, TPST1, C6orf136, ATF7IP, TMTC3, LCORL, LRRFIP2, PRKRA, HSPA1B, CLEC11A, POLD1, TLR3

Perturbed factor: MLXIP (DataSet_01_92)
